Gene list: CPC006 PC3 24H-dorsomorphin dihydrochloride-10.0
Species: Homo sapiens
Database: Enrichr library LINCS L1000 Chem Pert
Set type: genes differentially expressed after treatment with a drug or compound
Resource: https://clue.io/

Up-regulated or higher (124):
MAIP1, EI24, DDX4, CCT2, IL22RA1, ZNF83, RELB, CBX4, RPA1, REEP4, CYP2J2, ZZZ3, CDH3, ZC3H7B, ZZEF1, BTF3P11, MPC2, DNAH9, ZNRF4, COX16, DPT, SLC25A46, DBI, CRCP, RREB1,
CACYBP, EPOR, IDH2, DOCK10, NPEPL1, ZP2, MELK, AURKA, ADCY2, MALT1, CCL25, ZNHIT1, HRH3, C2CD5, ZNF93, ASCL1, PPARG, IGF1R, BHLHE40, POLR1HASP, CDK10, SHC1, TAF4, PSG6, DCAF11,
JUN, ACKR4, NRP1, GNG5, GRID2, CHML, IQGAP2, JPT2, C5, ZRSR2, GMNN, RRP8, ARID4B, NOS3, H2BC4, ECEL1, RAD50, FBXL6, ASF1B, HDAC6, DLGAP4, KLHL26, TAF1A, PNP, ODR4,
CD47, WFDC8, CA4, CELSR3, ADAR, ASRGL1, SNCA, CPA4, CCND2, ZNF821, P4HA2, ZPBP, ITGA4, LMO4, HIVEP1, GADD45B, AK2, CALM1, COL2A1, DCAF10, IQGAP1, UBE2C, RTN2, HAVCR1, ABCC6,
RRAGA, FUT1, ATP1B1, SMAD3, ERG28, DYNC2LI1, DTNA, CAPN9, CD55, TIPARP, CD40, DYNC1LI2, B4GALT1, RSU1, GHR, NOTCH1, COL8A2, ZNF84, ADH5, CEP76, DMXL2, DNAJB2, ZNF839, GRN

Down-regulated or lower (83):
- DUSP3 (dual specificity phosphatase 3)
- ANKRD13C-DT (ANKRD13C divergent transcript)
- COA1 (cytochrome c oxidase assembly factor 1)
- IDH1 (isocitrate dehydrogenase (NADP(+)) 1)
- RPS6KA1 (ribosomal protein S6 kinase A1)
- EIF2B3 (eukaryotic translation initiation factor 2B subunit gamma)
- MROH9 (maestro heat like repeat family member 9)
- CNMD (chondromodulin)
- BLZF1 (basic leucine zipper nuclear factor 1)
- CHD8 (chromodomain helicase DNA binding protein 8)
- KIAA0753 (KIAA0753)
- TOR1A (torsin family 1 member A)
- CPNE6 (copine 6)
- ALG6 (ALG6 alpha-1,3-glucosyltransferase)
- CD164 (CD164 molecule)
- FERMT2 (FERM domain containing kindlin 2)
- EPB41L1 (erythrocyte membrane protein band 4.1 like 1)
- CAPN10 (calpain 10)
- CCND1 (cyclin D1)
- CAPNS1 (calpain small subunit 1)
- ADAM5 (ADAM metallopeptidase domain 5 (pseudogene))
- ASB1 (ankyrin repeat and SOCS box containing 1)
- CHIC2 (cysteine rich hydrophobic domain 2)
- MYL9 (myosin light chain 9)
- CHRNA4 (cholinergic receptor nicotinic alpha 4 subunit)
- GTF2A1 (general transcription factor IIA subunit 1)
- OPRM1 (opioid receptor mu 1)
- GMPR2 (guanosine monophosphate reductase 2)
- GRK3 (G protein-coupled receptor kinase 3)
- PRUNE1 (prune exopolyphosphatase 1)
- DDX31 (DEAD-box helicase 31)
- CCNF (cyclin F)
- SYTL2 (synaptotagmin like 2)
- ALAD (aminolevulinate dehydratase)
- RUVBL1 (RuvB like AAA ATPase 1)
- NENF (neudesin neurotrophic factor)
- FOLH1 (folate hydrolase 1)
- DPY19L2P2 (DPY19L2 pseudogene 2)
- INTS3 (integrator complex subunit 3)
- SLC5A6 (solute carrier family 5 member 6)
- RREB1 (ras responsive element binding protein 1)
- INPP5D (inositol polyphosphate-5-phosphatase D)
- ZC2HC1C (zinc finger C2HC-type containing 1C)
- ACSBG1 (acyl-CoA synthetase bubblegum family member 1)
- STAT5B (signal transducer and activator of transcription 5B)
- ADI1 (acireductone dioxygenase 1)
- CD86 (CD86 molecule)
- H2AC6 (H2A clustered histone 6)
- PAFAH1B3 (platelet activating factor acetylhydrolase 1b catalytic subunit 3)
- GABRG2 (gamma-aminobutyric acid type A receptor subunit gamma2)
- DEGS1 (delta 4-desaturase, sphingolipid 1)
- IFT122 (intraflagellar transport 122)
- ARPC2 (actin related protein 2/3 complex subunit 2)
- TMT1A (thiol methyltransferase 1A)
- AMD1 (adenosylmethionine decarboxylase 1)
- FGFR2 (fibroblast growth factor receptor 2)
- WASF3 (WASP family member 3)
- GFI1B (growth factor independent 1B transcriptional repressor)
- CDK5RAP3 (CDK5 regulatory subunit associated protein 3)
- AP1M2 (adaptor related protein complex 1 subunit mu 2)
- GUCY1A2 (guanylate cyclase 1 soluble subunit alpha 2)
- SLC26A1 (solute carrier family 26 member 1)
- CDC16 (cell division cycle 16)
- ACTB (actin beta)
- ATP8B4 (ATPase phospholipid transporting 8B4 (putative))
- CACNA1I (calcium voltage-gated channel subunit alpha1 I)
- CIRBP (cold inducible RNA binding protein)
- POU2F2 (POU class 2 homeobox 2)
- OTUB1 (OTU deubiquitinase, ubiquitin aldehyde binding 1)
- MAOB (monoamine oxidase B)
- MTERF3 (mitochondrial transcription termination factor 3)
- KIFBP (kinesin family binding protein)
- DOCK5 (dedicator of cytokinesis 5)
- POU2F1 (POU class 2 homeobox 1)
- LAMB4 (laminin subunit beta 4)
- CD63 (CD63 molecule)
- LSR (lipolysis stimulated lipoprotein receptor)
- CES3 (carboxylesterase 3)
- ITGB4 (integrin subunit beta 4)
- ARHGAP25 (Rho GTPase activating protein 25)
- ERAP1 (endoplasmic reticulum aminopeptidase 1)
- ADIPOR2 (adiponectin receptor 2)
- FXYD3 (FXYD domain containing ion transport regulator 3)
